Organism: Homo sapiens
Source: Harmonizome dataset Carcinogenome Chemical Perturbation Carcinogenicity Signatures
Set type: small molecule perturbation
Association: gene-small molecule perturbation associations by differential expression of gene following small molecule perturbation
Measurement: gene expression by L1000 assay

Increased expression (6):
- P4HTM (prolyl 4-hydroxylase, transmembrane)
- CHMP6 (charged multivesicular body protein 6)
- PRKCQ (protein kinase C theta)
- PRR7 (proline rich 7, synaptic)
- IGHMBP2 (immunoglobulin mu DNA binding protein 2)
- FPGS (folylpolyglutamate synthase)

Decreased expression (4):
- S100P (S100 calcium binding protein P)
- PSMD10 (proteasome 26S subunit, non-ATPase 10)
- GNAS (GNAS complex locus)
- CCNH (cyclin H)

Set: CRCGN015_HEPG2_48H:O18
5-nitroacenaphthene 10.93 um perturbation at 48 h in HEPG2 (Carcinogenome)
